Organism: Homo sapiens
Source: Enrichr library LINCS L1000 Chem Pert
Set type: genes differentially expressed after treatment with a drug or compound
Resource: https://clue.io/

Up-regulated or higher (106):
LYRM1, CDH3, DPYSL3, APOB, GABRB3, DPF2, CASP6, CNGB3, APEH, CCDC25, PLXDC1, GNA11, NOC2L, CD40, PAX4, SPPL2B, CCR9, GORASP2, UBE2C, CCL25, CIB2, NMT1, JPT2, UBQLN2, HLTF,
DICER1, PLXNA1, TMEM258, SMNDC1, PMS2P5, ECD, HOMER2, CACNG5, CNPY2, LAMP5, REG1CP, ADH5, ESR1, ERAP1, NREP, HEBP1, FBXL12, RFPL2, SNAP25, CACNG4, GAS2, ACTG1, FAM149B1, PPCDC, C2CD5,
KCND3, SH3BP5, TIPARP, AKAP8L, ERLIN1, HNF4G, HNRNPAB, B3GALT1, BEX4, DTL, LOC100170939, IFNA2, MELK, ASRGL1, HSP90B1, MAIP1, BNC2, MMP1, PTK2B, GARRE1, ART3, METTL4, FOXC2, CGGBP1, ERGIC3,
HSPH1, MAP2K4, OGFRL1, ATP6V1E1, CSHL1, CLN3, CDHR1, STIMATE, AKR1C1, TFDP2, C11ORF48, CLDN7, FBXW10B, ZNF586, MBNL2, HLF, SYNGR3, AASS, RPAP1, IGHM, ARHGEF3, AKR1B1, LOXL1, KIRREL1, MEAK7,
KLHL21, CASKIN2, ARL4C, AP2S1, IL16, CENPQ

Down-regulated or lower (65):
ITGA2B HOXB8 FERMT2 ADCY9 DNAJB1 DSN1 ALDH3B1 DENR DFFB AKR1A1 BLOC1S1 COPS8 RECK ZSCAN12 KCNK15 LHX1 ESRP2 GNG13 CD24 NHLRC2 GDPD5 LSR CPOX ITFG1 DUSP7
DCAF7 EBP NPAS1 DYRK1B EED CHEK1 HESX1 EGFR FMO2 CRYBB1 CACNB1 COCH KLK13 AKIRIN2-AS1 ACSL1 FAM222B TEAD3 NPAS2 COPS7B DHRS12 CNOT4 LCOR ACTL7A ANO10 CTSE
ZNHIT2 KNG1 ATP5MJ DAB1 ADGRG1 NRF1 ZNHIT6 BLNK BMP7 TP53BP1 DUSP3 ZNF473 ZNF783 ZNF79 HNRNPL

Gene list: CPC009 MCF7 6H-BRD-K28366633-10.0
